# Irf4 Plays Plasma Identity GSE126925 1

Organism: Homo sapiens
Source: Enrichr library RNAseq Automatic GEO Signatures Human
Set type: genes differentially expressed between conditions of a GEO RNA-seq study

Up-regulated or higher (250):
ABCG1, ABCG2, ABHD4, ABLIM1, AC009237.8, AGMAT, AL513122.2, ALDOB, ALOX5AP, AMPH, ANKS3, APOL3, APPL2, ARHGAP22, ARHGAP6, ARID5A, ARL4C, ARL6IP5, ARPC5, ASXL3, ATP6V1C2, ATP8A1, ATPAF2, BARX2, BAZ2B,
BEST3, BRD8, BRINP2, BTG1, BTG2, C3AR1, CCDC69, CCDC88B, CCNG2, CD200R1, CD79B, CD82, CD86, CD99, CHI3L2, CHN2, CMBL, COMT, COQ8A, CORO1A, CRMP1, CRYBB1, CTNNB1, CTSB, CX3CR1,
CXCL10, CXCL16, CYP2U1, CYTH4, DCAF11, DDX11, DDX60, DELE1, DENND2B, DEPP1, DIP2C, DISP3, DLG5, DOK3, DPYSL4, DYRK2, EEIG1, FAM171A1, FARP2, FAS, FBP1, FCMR, FDXR, FGD3, FGD4,
FRMD3, FUCA1, GALNT11, GCSAM, GLIPR1, GLUL, GMIP, GNG2, GNPTAB, GPX1, GRAP, GRHL3, HIPK1, HIPK3, HK1, HLA-A, HSF4, ICAM1, ID3, IFI16, IGFBP3, IKBKE, IKZF3, IL16, IL21R,
IL24, ILK, ING4, INPP5D, IQGAP2, JCHAIN, KLHL4, KRT15, LAPTM5, LARGE2, LETMD1, LHFPL2, LMBR1L, LRRFIP1, MACF1, MED24, MFSD1, MGMT, MICAL2, MLKL, MT-CO1, MT-CO2, MT-CYB, MT-ND1, MT-ND4,
MT-ND4L, MX1, MXD4, MYLK2, MYO1E, MYO7A, NADSYN1, NAV2, NCK2, NFATC1, NINJ1, NLRP1, NLRP5, NUDT3, NUDT4, OGT, PALLD, PARP9, PCBP2, PCDH1, PCP4, PDCD4, PDCD6, PHLDA1, PHLDA3,
PIK3IP1, PITPNC1, PITX1, PLA2G15, PLCG2, PLK2, PLTP, PLXND1, PML, POGLUT2, PPP1R3B, PRAME, PRDX1, PRKACB, PRKCD, PSEN2, PVRIG, PYCARD, RAB15, RALGPS2, RAPGEF1, RASA1, RASSF2, RASSF4, RBM38,
REEP1, RESF1, RHEX, RHPN1, RNF19A, RPS6KA1, SASH3, SCN9A, SCNN1G, SDC2, SEC14L1, SELENOP, SERPINI1, SGK1, SGPL1, SH3RF3, SLAMF6, SLC43A2, SLC9A9, SMG8, SNCAIP, SNX20, SORL1, SOX4, SPI1,
SPINK2, SSBP2, ST6GALNAC6, STK17A, STK25, SULF2, SUMF1, SUSD3, SYNGR2, SYTL2, TDRKH, TLR9, TMCC2, TMEM229B, TMEM255B, TMEM43, TMEM63B, TMT1A, TNFRSF21, TOM1L2, TOP1MT, TP53I11, TPCN1, TPST2, TRANK1,
TRIM32, TRIM34, TTC21A, UBA7, UBE2L6, UNC119, UNC93B1, UNC93B2, UNC93B3, UNC93B5, UNC93B6, WASHC2A, WDR11, WWOX, YPEL3, ZKSCAN3, ZMAT3, ZNF233, ZNF329, ZNF341, ZNF408, ZNF521, ZNFX1, ZP3, ZXDC

Down-regulated or lower (250):
AARS1, ABHD12, AC010970.2, ADGRG5, ADIPOR2, ALDH1L2, ALDH5A1, ANKRD37, ANP32E, APOO, ARPC5L, ASF1B, ATF4, ATOX1, ATP11C, ATP8B2, AURKB, B4GALNT1, BRI3BP, BTG3, C12orf57, C19orf48P, C3orf52, CALM3, CAV1,
CAV2, CCDC102A, CCDC149, CCDC32, CCDC47, CCL3, CCL3L1, CCL3L3, CCL4, CCND2, CCNE1, CD33, CD44, CDC25B, CDC45, CDC6, CDCA3, CDK6, CEP164, CEP72, CERK, CHAF1B, CIDECP1, CLN6, CLPTM1L,
CLSPN, CXCR3, CYB561, CYB5R5, CYP26A1, DLC1, DLG3, DONSON, DPYSL2, DTL, DYNC2I2, E2F1, E2F2, EBP, ECI1, EIF2AK4, EMP3, EPRS1, EPS8, ESPL1, EZH2, FADS1, FBXL7, FEN1, FERMT3,
FOXM1, FRMD6, GALNT14, GARS1, GFI1, GFPT1, GINS2, GPAT2, GPATCH11, GPRC5D, GPRIN1, H1-10, H1-2, H1-4, H2AC14, H2AX, H2AZ1, H4C3, HES6, HLA-DRA, HMCES, HMGCS1, HNRNPA0, HNRNPAB, HPSE,
HSPA13, HSPA4L, HUNK, IGF1, IGFBP7, IGLC1, IGLL5, IGLV2-11, IGLV2-14, IGLV2-23, IGLV2-8, IL10RA, IMPA2, INAVA, INPP4A, INSIG1, IPO7, IRF4, JPT2, KBTBD8, KCNA3, KCNS3, KDELR1, KHDC1, KIFC1,
LAMP5, LMNB1, LRP8, LRRC45, LRRC59, MACROD2, MAGI3, MAN1C1, MANF, MCM2, MCM4, MCM5, MCM6, MCM7, MCUB, MEI1, MGLL, MNMIP1, MTFP1, MTHFD1L, MTHFD2, MVB12B, MXD3, MYB, MYO19,
NCAPG2, NCAPH2, NIBAN1, NPNT, NRM, ORC1, PAQR4, PASK, PCM1, PCNA, PDLIM1, PHGDH, PIGA, PKP2, PLOD3, POFUT3, POU2AF1, PRKCB, PRKD2, PRPS2, PSAT1, PSMC3IP, PYCR1, RAD23B, RAD54L,
RBM47, RFC2, RHBDD1, RHBDD3, RHBDF1, RHEBL1, RNF157, RP11-166B2.1, RP11-320N7.1, RPS6KC1, RRBP1, RREB1, RRM2, RUSC2, SEL1L, SEPTIN11, SF3A2, SF3B2, SHMT1, SHMT2, SHROOM1, SIPA1, SLAIN1, SLAMF7, SLC1A5,
SLC20A1, SLC39A7, SLC3A2, SLC6A9, SLC7A11, SLC7A5, SLCO4A1, SMAD1, SMG6, SMOC1, SNRPB, SNX25, SPARC, SPATS2, SPATS2L, SPCS2, SUB1, SYNJ2, TBC1D9, TCF19, TIAM1, TJP2, TMEM200A, TMEM201, TMPO,
TMSB4X, TNFRSF17, TP73, TRMT44, TRPC3, TSPAN33, TSPAN4, TTC7B, TUBG1, TUBGCP3, TXNDC5, TYMS, UAP1, UBE2QL1, UBE2S, UGT2B17, UHRF1, UNC13C, UNG, UPP1, VIM, XXBAC-BPG246D15.9, YARS1, ZDHHC18, ZWINT

Study: GSE126925
